AE-39-SG01_1uM
Homo sapiens, Harmonizome dataset NIBR DRUG-seq U2OS MoA Box Gene Expression Profiles

Dose=1uM, Methyl 2-(2-chlorophenyl)-2-(6,7-dihydrothieno[3,2-c]pyridin-5(4h)-yl)acetate, P2RY12 antagonist targeting P2RY12 (Novartis, 2806)

Link: https://pubchem.ncbi.nlm.nih.gov/compound/2806
Set type: drug perturbation
Association: gene-drug perturbation associations by differential expression of gene following drug perturbation
Measurement: gene expression by RNA-seq

Increased expression (2):
TBCB, POLR2L
